# Effect Akirin2 Profile Hl60 GSE158885 1

Organism: Homo sapiens
Source: Enrichr library RNAseq Automatic GEO Signatures Human
Set type: genes differentially expressed between conditions of a GEO RNA-seq study

Up-regulated or higher (250):
UQCRQ, CRELD2, CHCHD7, CILP2, SRGN, SERPINB2, GLUL, GPATCH4, MGST1, PRSS57, VAMP8, ARLN, OSBPL5, TFEC, NIT2, SETDB2, ANKRD27, TRUB2, TFRC, GEMIN5, PRTN3, IDH1, CSPP1, DNPH1, NUCB2,
CYFIP1, UCHL3, RP11-392E22.9, NR2F2, TTC3, ANKRD18A, GOLGA8N, CHLSN, FABP5, DLEU1, ITM2A, HDDC2, MT-ND6, POP1, MT-ND4L, TIMM8B, ALS2, MICALL2, BCCIP, AMPD3, SFXN2, ROPN1L, PPIH, BAHCC1, KIAA0930,
VKORC1, PRDX1, TSPOAP1, PDIA6, MYCBP, ROMO1, NUP62, DUSP23, RNASET2, GADD45GIP1, IGLL1, PPP1R27, STK32C, HSPA5, PHB1, COX14, RITA1, UROD, ATOX1, ASRGL1, ANKRD17, CNPY2, MRPS7, CD59, ISOC2,
EIF5B, PRRT4, RBM26, AIG1, CLC, SIVA1, HSPE1, ARMCX3, GCDH, DEFA4, HMGN5, ZFP36L2, PEBP1, FBXW9, WDR35, CRYBG1, NAA38, RNASEH2B, SPART, NAA16, BSCL2, DNAJC3, MT-ND4, COMMD9, GNB4,
PDIA4, MT-ND5, PRG2, MICOS10, NGLY1, HSP90B1, RPGR, GCSH, ALDH18A1, MYO10, SLC39A11, MSRB3, GOLGA8J, CTSG, TM7SF3, CALR, RAB44, AOC1, ELOB, CCDC34, ANPEP, NDUFC2, SOD1, LSG1, PPIB,
SERPINB10, MRM1, AGAP7P, SVIP, IFITM2, ALDH1B1, RPL23AP82, SERPINB8, MZB1, CD302, SOX4, SGK3, TMEM147, NLRC5, COPRS, DEFA3, GANC, NDUFS5, SDF2L1, BEX1, TFDP2, RNASE2, SESN3, UQCR11, HMGB1,
TRAPPC2L, ZNF74, NOP16, EBPL, PTMA, MIF, UPK3A, ABCB10, DNAJC15, MGLL, EPX, NDUFAF8, EBNA1BP2, HSP90AA1, ATP5MC1, GAR1, CIB1, SOWAHD, FYB1, CETN2, GTF3C6, GTF3A, TMSB10, MPO, CORO2A,
POLR1G, STRA13, ELANE, RAB5B, PRRG4, NEFH, MYCBP2, IFT57, EIF1AX, MYC, TENT5A, ECHS1, PYCR3, RHPN1, C9orf78, UNC13B, SATB1, PLAC8, RABL2B, MLC1, LAMP1, PDCD11, SSB, CEBPA, CLPB,
CA8, GPR160, VDAC3, CYB5A, MANF, ALCAM, NME1, TENT5C, APOC4-APOC2, AZU1, TSLIG3A, KCNH2, KANK1, ATP6V1C2, NDUFB2, NECTIN1, ADRB2, MTARC1, EIF5, TIMCC, SLPI, MIPEP, SLC43A3, ACAT1, MS4A3,
GPR85, CST3, IMPA2, MRTO4, PALM2AKAP2, LPO, CDK6, SEC61G, BDH1, ARL4C, CMBL, UBL5, FUT7, BAZ1A, TCEAL8, SNRPN, LYAR, SIRAL2, RPS26, CXCR2, ZNG1E, COX16, MARCKS, TNFSF13B, LYZ

Down-regulated or lower (250):
AARS1, ABCA1, AC012314.1, AC012314.2, AC012314.3, AC012314.4, AC012314.5, AC012314.6, ACSL1, ADAP1, ADGRE5, ADM2, AHNAK, AKNA, ANGPTL6, ANKRD55, ANXA6, ARID3A, ARRB2, ASNS, ASS1, ATF4, ATF5, ATG9A, B3GNT5,
BCL2, BCL3, BMF, BTG1, BTG2, C12orf57, C19orf38, C1RL, C3AR1, C4orf46, CARS1, CBL, CBS, CBX4, CCL2, CCND3, CCR1, CD55, CDKN2D, CDT1, CEBPB, CEBPG, CHAC1, CHD2, CKB,
CLEC7A, CLSTN3, CTDSP2, CXCL8, CXCR4, CYBB, CYFIP2, CYLD, CYTH2, CYTH4, DAPP1, DBN1, DBNDD2, DDAH2, DDIT3, DDIT4, DNAJB1, DNAJC1, DNM1, DUSP10, DYM, E2F2, ECI1, EDEM1, EEF1A1,
EEF2, EIF1, EIF2S3, EIF3D, EIF3H, EIF3L, EMP3, EVI2A, FADS1, FADS2, FAM111A, FAM50A, FCAR, FCGR1A, FCGR1BP, FERMT3, FHL3, FILIP1L, FLOT1, FMNL1, FOSL2, GAB2, GAS7, GDI1, GTPBP2,
H1-10, HAUS4, HCK, HDAC5, HIVEP3, HLA-A, HLA-E, HLX, HMGA1, HSPA1B, HSPA6, IER5, IER5L, IPCEF1, IQGAP3, ITGB2, ITPRIP, JAG1, JDP2, JUN, JUND, JUP, KDM6B, KIF21B, KLF10,
KLF13, KLF6, KLF7, LGALS1, LMNA, LPIN2, LRP10, LRRC75A, LTB, LYN, MARS1, MBOAT7, METRNL, MTCL2, MTHFD2, NAP1L1, NAT14, NECAP1, NFKB2, NFKBIA, NFKBID, NFKBIL1, NKIRAS2, NOG, NOP53,
OGT, OLIG1, OLIG2, ORM1, OSCAR, OTULINL, OXA1L, P2RX4, P2RX7, P3H3, PAG1, PCED1A, PCK2, PDLIM7, PHF21A, PHGDH, PHLPP1, PIM1, PKN1, PLAUR, PLEK, PLK3, PLP2, PLPPR2, PLXNA1,
PPARG, PPM1M, PPP1R15A, PPP1R15B, PSAT1, PTGS1, PTK2B, PTPN6, PTPRC, PTPRE, PYCR1, RAD23A, RASSF4, RBCK1, RELB, RETREG1, RHOB, RMI2, RPL3, RPLP0, RSL24D1, S100P, SARS1, SERPINA1, SESN2,
SH2B3, SH2D3C, SH3TC1, SHMT2, SIAH2, SKIL, SLC1A5, SLC38A2, SLC3A2, SLC7A5, SMIM3, SNHG32, SNX20, SREBF2, STC2, STK10, STK40, TARS1, TBL1X, TGFB1, TIPE1, TK1, TMEM268, TNF, TNFAIP2,
TNFAIP3, TNFRSF10B, TOR4A, TP53I11, TRGC1, TRIB3, TRIM8, TRIP10, TSC22D3, TTYH3, TUBA1A, TWF2, TXNIP, UBALD2, UBC, VAV1, VEGFA, VSIR, WARS1, WBP2, YARS1, ZFP36, ZNF503, ZNF516, ZNF865

Study: GSE158885
